Set: Azithromycin-225 mg/kg in Water-Rat-Liver-0.25d
Species: Rattus norvegicus
Database: Enrichr library DrugMatrix
Set type: genes differentially expressed in rat or human cells and tissues after a compound
Resource: https://ntp.niehs.nih.gov/drugmatrix/

Up-regulated or higher (375):
Abcb6, Abcc6, Abhd14b, Abtb2, Acaa1b, Acad8, Acadvl, Acly, Acp3, Adam10, Adh1c, Adora1, Adra1b, Adra2b, Agxt2, Ak3, Akap6, Akr1a1, Akr1d1, Alad, Alb, Amacr, Amfr, Amigo3, Ang,
Aox1, Apoa2, Apoc1, Apoe, ARD1, Arf5, Arg1, Arhgap8, Arl1, Arl4a, Asgr2, Asic3, Asic4, Aspg, Tat, Atp5mc2, Atp6v1c1, Atp7b, Baat, Bach1, Banf1, Bcas2, Bckdhb, Bloc1s2, Bsg,
Btbd2, C18h18orf32, C4bpa, C8b, C9, Ca3, Cabp7, Ccr5, Ccs, Cd1d1, Cd302, Ces1c, CES5, Cfi, Chst10, Ciapin1, Cib1, Cisd3, Cldn3, Clic2, Clpp, Clu, Col18a1, Col5a3, Comt,
Copb2, Cops9, Cox14, Cox18, Cox19, Cp, Cpn1, Cpt1a, Creg1, Csad, Cyb5a, Cyp17a1, Cyp1a2, Cyp2a2, Cyp2c11, Cyp2c22, Cyp2c6, Cyp2e1, Cyp3a18, Cyp7a1, Dao, Dcxr, Ddx1, Degs1, Desi2,
Dhrs1, Dio1, Dnajc3, Uox, Dpf1, Dpys, E2f5, Eef1b2, Eif3g, Eif4a1, Emc6, Ephx2, Erp29, F5, Fahd2a, Fbxw5, Fgb, Fkbp1a, Fmo1, Ftcd, G0s2, G6pd, Gabarap, Gadd45a, Galnt5,
Gc, Gda, Gdf15, Gemin6, Gfra3, Glyatl2, Gmppa, Gne, Gnmt, Gpx3, Grhpr, Grm7, Grn, Gss, Gsta2, Gstm1, Gstp1, Gstt1, Gstt3, Gtf2b, Haao, Hacl1, Hadhb, Hal, Hand1,
Herpud1, Higd2a, Hmga2, Hoga1, Hp, Hpn, Hprt1, Hrg, Hsd17b2, HSD3B, Hspa8, Hspb3, Iah1, Id3, Idi1, Igfbp3, Inhbe, Inmt, Isca2, Isg20l1, Isoc2b, Isyna1, Ivd, Katnbl1, Kcnmb1,
Khk, Kif2c, Klc4, Pnp, Klkb1, Kmt2b, Kti12, Lamtor1, Larp7, Lias, Lsr, Mag, Manbal, Manf, Map2k5, Masp2, Mat1a, Mbd3, Mcpt1, Mcrip2, Mecp2, Mgat1, Mgat2, Mpst, Mrnip,
Mrpl10, Mrps11, Mrps24, Mrps25, Mrps5, Msmo1, Msrb1, Mtarc1, Mtarc2, Mterf4, Mtor, Mvd, Mvk, Myd88, Naxe, Ndufb11, Ndufb8, Ndufs7, Nedd8, Nherf1, Nipsnap1, Nme3, Npc2, Nrbp1, Nrbp2,
Nudt16, Odc1, Orm1, Ostf1, P4ha2, P4hb, Pacsin3, Pah, Pbld1, Pcp4l1, Pcyt1a, Pde2a, Pdia3, Pdia4, Pebp1, Pecr, Pemt, Pex14, Pfkfb1, Pgrmc1, Pi4kb, Pigu, Pklr, Plac8, Plekhf1,
Pmvk, Polg2, Polr2c, Polr2i, Pon1, Ppif, Ppp1ca, Ppp1cc, Ppp1r3c, Ppp4r3a, Prdx2, Prdx4, Prelid1, Prkag1, Proc, Prodh1, Prodh2, Prph, Psmb3, Psmc4, Psmd11, Psmd13, Psmd6, Psme1, Ptgis,
Ptgr1, Pth2r, Pts, Puf60, Pxmp4, Rab17, Rab5if, Rapsn, Rbm25l1, Rbm8a, Rcl1, Rest, RGD1561181, Rnd2, Rnpep, Rpl10a, Rpl29, Rpl39, Rpl6, Rps15, Rps6, RT1-Da, S100b, Samm50, Sar1b,
Sars1, Sdc2, Sdf2l1, Sds, Sec11a, Sec22b, Selenop, Sephs2, Serpina3m, Serpina3n, Serpind1, Serping1, Sert1, Shmt2, Slc10a1, Slc14a1, Slc17a5, Slc22a7, Slc25a10, Slc25a4, Slc27a2, Slc2a2, Slc37a4, Slc6a18, Slc7a7,
Slc7a9, Slpi, Smad5, Sparc, Spcs3, Spp2, Src, Srm, Srp68, Srsf5, Sst, Stap2, Stat2, Stbd1, Stmp1, Stx1b, Sult1a1, Swi5, Taldo1, Timm17a, Tle5, Tm4sf4, Tmem14c, Tmem176a, Tmem50a,
Tmt1a, Tnf, Tnfsf12, Tprg1l, Tpsb2, Trappc6a, Trnt1, Tsku, Tst, Ttn, Tuba1b, Ubl4a, Ugp2, Ugt2b15, Unc5a, Ung, Urah, Usp2, Usp3, Vkorc1, Vps29, Wfdc2, Ypel3, Ywhag, Zeb1

Down-regulated or lower (225):
Stard10, Tmem205, Mpc1, Rnf19a, Cd74, Apoa5, Derl1, Sult2a1, Pcbp1, LOC120101643, Gucy1b2, Rbbp7, Mrps33, Scp2, Pacc1, Lypla2, Cavin3, SULT1C1, Ankrd13c, Gbe1, Tspan12, Ctsf, Nme2, Hadh, Tars1,
Pon2, Cox5a, Egfr, Lypla1, Enpp3, C2, Cops4, Vtn, Diaph1, Erlin1, St3gal6, Snw1, Nrep, RGD1565157, Eif5, Xpo7, Cltc, Avpr1a, Fads2, Depp1, Cth, Rpl35a, Rpsa, Auh, Chpt1,
Tacr1, Ammecr1l, Glul, Hnrnpm, Ppm1f, Pyroxd2, Ndfip1, Prdx1, Upb1, Akr7a3, Ldha, Decr1, Sult1e1, Sub1, Tram1, Ndufa3, Glod5, Cul3, Rps19, Pxmp2, Cmbl, UGT1A6, Nit2, Lcat, Ubl3,
Atp5f1c, Irf2bpl, As3mt, Otc, Dgat2, Nipsnap3a, Slc6a13, Psmd2, Rbp1, Serpina3c, Selenof, Stradb, Phb2, Ece1, Fabp1, Cdc50a, Zfp36l1, Psme4, Psma5, Pccb, Smpd1, Sypl1, Maob, Rbis, Slc25a30,
Txn1, Cxcl12, Apoa1, Ndufa5, Rida, Gamt, Fads1, Ppp1cb, Ephx1, Abcb11, Timm10, Adhfe1, G6pc1, Trappc13, Dhtkd1, Perp, Gckr, Srd5a1, Tmed2, Tmed7, Cpeb4, Tbca, Acaa2, Rcbtb2, Kdelr2,
Adora3, Itih4, Itih3, Rps10, Hspa5, Thap3, Park7, Kat2b, Marchf6, Fabp7, Stac3, Rab11a, Fetub, Aldh6a1, Acox1, Acadl, Rmnd5a, Aldh3a2, Gsta3, Sdcbp, Uqcrc2, Ddc, Lhpp, Popdc2, Hmgn1,
Cxxc5, Dstn, Atp5mc3, LOC685548, Plbd2, Fndc3a, Ndufv2, Apcs, Tgoln2, Cdh1, Serpina10, Abhd2, Cox7b, Cmpk1, Itpa, Hao2, Hsd17b6, Mpnd, Insig2, Mgst1, Lamtor2, Asgr1, Cept1, Ahcy, Slc19a2,
Pigr, Psmb4, Nfe2l2, Tcp1, Cisd1, Rnase4, Akr1c14, Rps17, Carhsp1, Rbm39, Ccl6, Rpl10, Ldhal1, Sdhb, Mdh2, Kynu, Clpx, Rpl12, Tm9sf2, Azgp1, Rad23b, Sod1, Rps8, Ethe1, Nptxr,
Son, Atp5f1a, Ei24, Mrps7, Zfand6, Cdo1, Tsen34, Osgin1, Pnrc1, Crot, Aadac, Rpl23, Eif2s2, Hibadh, Vegfa, Lipc, Tmed9, Adtrp, Acadm, Stt3b, Plpp3, Psma6, Ndufb5, RGD1565889, Pck1
